# GSE93309_2_v_4_prmt1_mouse

Organism: Mus musculus (genes given as human orthologs)
Source: Harmonizome dataset RummaGEO Gene Perturbation Signatures
Set type: gene perturbation
Association: gene-gene perturbation associations by differential expression of genes across RNA-seq samples from NCBI GEO
Measurement: gene expression by RNA-seq

light control strain mix background osteosarcoma age post natal day 299 wild type cells vs total prmt1 ko strain mix background osteosarcoma age post natal day 299 / cells (RummaGEO, )

Increased expression (868):
DLG1, HBP1, KDM4A, ATL3, ABHD4, TOP2A, UNC13D, EHD4, RNMT, SUGT1, MFN1, NCAPD3, KLHL7, GBA1, STAM2, LAMC1, CLINT1, TBC1D31, CAMK1D, CPSF2, ABCF3, TUBB3, CKAP2, ADAM17, THRAP3,
ATP6AP2, ATG14, REST, CTSB, RRBP1, VDR, RIOK1, CHST14, PJA2, FOXO3, MORC3, DIAPH1, AFDN, GNL3, CNOT1, TBC1D17, ESYT1, RAD21, CYP4V2, MDC1, WDR75, CDC40, CAPG, TRIM21, ALDH2,
P3H2, PTX3, IDE, CSE1L, MYOF, RPSA, SLC39A6, TTC21B, STK10, TNPO1, ERC1, CD9, FBN1, PIK3R4, APLP2, MTREX, FEV, ZMYND8, CEP192, SPACA6, LOXL3, FN1, NFE2L2, PRPF3, HEATR5B,
OPA1, PDPN, CNOT10, ZCCHC4, HMMR, CYFIP1, GAA, KDM3A, VPS11, SPTY2D1, CALR, CKAP5, ANKRD11, C18orf54, XAF1, SRRM2, ACKR3, VSIG10, TNFRSF10B, ACOX1, TFRC, SETDB1, SNX14, PARP12, ZNF407,
HECTD3, NHLRC2, WDR47, FAM193A, SEC24A, INTS4, MAOA, LCOR, PLA1A, TSPYL2, KIF13B, WHAMM, TCP1, ADH5, GMPS, SYNJ1, FRYL, UGGT1, TRIM56, SMYD3, SERINC3, BBS4, YTHDC1, P4HTM, ADARB1,
PRNP, USP9X, NARS1, MANBA, TUFT1, ERMP1, DHRS9, PARP10, ATG7, HSP90AA1, CTSH, RAB11FIP1, ABCC5, XDH, DACT2, ATF3, MAP4, NIBAN1, LYN, ELP2, FH, CPQ, SWAP70, RAPH1, CERS6,
IRF2BP2, MRTFB, EIF2A, BRD4, RUFY1, IFI30, TCERG1, RAB3B, RPL3, LRRFIP1, ACACA, VIM, DDX17, ITPR1, LSG1, STING1, BCAP31, HSPH1, WDR7, SNX19, PUM3, SPTBN1, GNL2, SDAD1, EFL1,
SRP72, CLIP2, CDC5L, WDR35, SLC7A11, API5, DDX55, FNBP1, ECE1, TMEM134, CD68, ARID5B, CHI3L1, KIF2A, DDX1, ARHGEF6, PARP4, TKT, DIDO1, PDIA3, AP3D1, RNF216, LRPPRC, XRN2, AHCYL2,
DDX42, IK, ITGB1, AMPD3, MYORG, ANKHD1, STIP1, INTS12, LIPA, NUFIP1, SIAE, YEATS2, TRPC4AP, MYO1B, ATXN10, PPP6R3, BMP2K, ABCD3, DNAJC7, RIGI, ITGAX, XYLT1, SUN1, DNMT3L, PRRC2C,
GLUD1, CLCN5, SMPDL3B, EZH1, UBE4A, EXOC2, GPAT3, PDIA4, ANPEP, AKAP12, HECTD1, SNX4, USP54, G6PD, KDM5A, MYCBP2, FASTKD5, PFKL, DGKA, CNNM2, SMARCC1, CREG1, DYNC1LI2, TPX2, SARS1,
ARCN1, HSPA2, ANKLE2, MAN2B1, UBE4B, RABGEF1, UTP20, TMEM140, SH3TC2, NPEPPS, FAF1, ZNF207, SNX30, GLS, LEO1, PEAK1, HUWE1, IFT172, MORC2, TMEM131, CLCN7, LTN1, CTNNAL1, GTPBP4, SIN3A,
DENND10, STT3A, MARCHF6, GPR107, FBLN1, FAM114A2, USP48, CARS1, POLR2B, TNS3, CAPN2, ANKFY1, GRN, ATF7IP, SCARB2, GSDMD, DISP2, ACAT1, GCLC, ADAR, PTPN6, ME1, STAT1, PLIN3, P2RX7,
SPTLC2, LAS1L, DNM1, GARS1, STEAP3, DCTN4, FBXO25, LGMN, KLHL24, ENO3, CCT8, HNRNPH2, POLR2A, ARFGEF2, AHNAK2, FANCI, SNED1, SIPA1L2, GTF3C3, PROB1, TMEM135, MYADM, SERINC1, NUP98, IGF2R,
HSPA4, STAT3, FNBP4, KNTC1, DYNC1I2, SLC38A7, NRDC, REP15, MICU2, SSC5D, ZFYVE26, ACAP2, GLB1L, CTCF, IPO11, CADM4, RPL4, ZC3H13, PCNT, MARCHF2, SLC27A1, ARHGAP10, ELOVL5, MYO7A, DDX5,
CLPX, SQOR, PARP2, PRKDC, MACO1, WDR19, PEAR1, ZBTB4, CCT4, RARS1, PIAS1, AIFM1, BAZ1B, ANXA2, MSH2, RLF, CANX, MTBP, STAR, PIK3C3, ALDH3B1, ASAP2, CALCOCO1, BMS1, ARMC8,
BKGD, NOP14, CTSD, SORT1, ARHGEF2, CLIP3, AP5Z1, EXOC4, FAM50A, PALS1, COPA, RBM28, UTP14A, SON, DOCK5, NUP88, PLA2G4A, GLYR1, PDHB, EPS8, FRRS1, SYNE1, ERCC6L, SKAP2, FIGNL1,
RABGAP1, ALPL, CCR7, PFKP, TBK1, BRD8, ARPC1B, TTC27, BHLHE40, WNT7B, LAMP1, ATP6V1A, AKAP8L, STAU1, TCP11L2, ZNFX1, POLR3B, SRFBP1, MADD, TWF2, ATOSA, HADHA, DDX46, VPS26A, NCOA4,
USP24, KLHL9, SORD, DOCK7, USO1, ECM1, CDS2, KLF4, ARL5C, RECQL, RMC1, ASS1, NEDD4, PBXIP1, GPD2, BAZ1A, INTS10, TPP1, CTSA, LRIG2, PACSIN2, EIF5B, AARS1, SQSTM1, YY1,
GDI2, HEXB, CTSL, IMMT, RBM5, RNGTT, BROX, SUPT7L, QARS1, CWC25, SAMHD1, SIRT1, TERF2IP, TRMT5, NPC1, RDX, METTL3, IDH3B, TARDBP, SRGAP3, ARHGAP17, ITGA3, CTNND1, PARD3, CSF1,
MNS1, PLIN4, TTI1, MMP17, RPAP3, CCDC14, UTP6, MED23, CDH2, SPG11, ANAPC2, SEC24B, UFL1, NEO1, WASHC2C, OSBP, FTH1, DNAJA2, PGM3, NR2C1, AQR, ARHGEF5, NRXN2, RAPGEF6, TAP2,
OSBPL11, G3BP2, ACADL, RAB3GAP1, LRP2, MIP, OGT, ZFHX3, CALU, NID1, NOTCH2, PHF20, EXOSC9, SNW1, SERINC5, FNDC3B, ITGAV, RHPN2, GP5, MTSS1, EPRS1, APP, ATP2B1, NUB1, DYNC2I1,
ACBD3, LTBP1, VPS45, STK38L, PDHX, GLA, IFT70B, EPB41L2, SVIL, HNRNPK, PSEN2, GAS2L3, NUP210L, KIF3B, HDAC8, OSGIN1, KPNB1, RAPGEF2, SLC18A1, IGSF3, MAP3K5, F2RL3, MROH1, LAMB1, UBLCP1,
LONP2, TOB1, HNRNPU, PCNA, DAB2, SMC1A, SMARCC2, LMAN1, DHX9, MOCS3, ACSS2, HAT1, BCLAF1, MASP1, RNF20, DNAJC13, KIF1B, RFC1, ACSL1, MMP9, BCAS3, DYNC1LI1, CNKSR3, LRIG1, VPS53,
JAK1, PRKCD, KRT17, HSPD1, UBR5, ATAD2, ATXN2, GLG1, TOR4A, RNF213, AEBP1, CDK5RAP2, MRGPRE, CPT1A, CRIP2, CNDP2, PXDN, PDIA5, ADAMTSL4, SF3B1, PDCD6IP, KIDINS220, DAG1, PLRG1, DNAJC1,
KIF11, MCM4, ANXA11, AIG1, NOM1, PSMD1, EIF3H, SPAG5, ANKRD17, NDUFS1, MVP, IFT56, TNKS, AOX1, TPR, ZNF703, CHD6, SF3A3, LRP1, TNFAIP6, IGF1R, CBR1, WDR11, ACLY, SRGAP2,
SH2D6, NUP160, SLU7, PSAT1, PSMC2, SRBD1, IL17F, NCSTN, PLPP3, BPTF, TRIP11, TANC1, CLTC, MON2, TM9SF2, HTRA1, AMT, CLASP1, TMEM87A, VPS16, APBB1IP, CAMK2G, DCAF13, TP53BP1, GOLM1,
RNH1, ICE1, RPLP0, NBR1, SYNE2, ARHGEF3, ARHGAP27, COPB1, LGALS9, ACAD11, FLT4, IQGAP1, UQCRC2, RIPK1, CHD8, CTNNA1, HSPA9, ST13, HPSE, CGNL1, GABRE, TFG, NPPB, CALD1, ZKSCAN1,
DUSP10, PSMD14, RSL1D1, CTR9, PCYOX1, TRIM29, ARMH3, PMPCB, KIFAP3, FBXO21, NUCB1, RBM15, AQP1, ZC3HAV1, DIS3, LMBRD1, IMPACT, CNGB1, KRT14, COPB2, LIMA1, PSAP, MTMR3, H1-2, AKAP13,
EEF1A1, UBXN4, SCPEP1, FBXO38, OS9, CREBBP, MMS19, SLC11A1, PSMD12, DDHD2, XRCC5, UAP1L1, SESTD1, PABPC1, PREX2, EHMT1, CERS4, ANLN, PLA2G15, USP47, PRRT4, ATF6, SLPI, UTRN, BMP1,
VPS13D, MYH10, CNPPD1, SULF1, TTK, NAA25, CLSTN1, ACP2, MOCOS, SMU1, VPS13C, EXOC3, AP3B1, GGTA1, PDE4B, TMOD3, BBS12, TCAF1, SEZ6L2, GOLGA3, NT5C2, GNS, SYNRG, FIP1L1, PDHA1,
SIK3, DLGAP5, EXOC1, PRC1, MLKL, HSPA8, OGA, SYN1, ATP6V1H, TAP1, FLT1, KIAA0586, NEDD4L, RPRD2, STAT2, TARS1, SFXN4, LGALS3, PTGS1, RAB3GAP2, MSH6, WDR43, ASPM, GFPT1, ALDH7A1,
DUSP1, CAST, PSPC1, GANAB, IGBP1, RHBDD1, NLRC5, MDH1, TRIP12, DNM2, TTC17, NAA35, IARS1, MAGEE1, CXADR, USP28, DIP2C, APAF1, IL17RA, ACO2, KMT5B, CHRNB1, BTAF1, PARP3, PI4KA,
HERC1, TSC1, TCN2, SEC23IP, NCAM1, MYO6, SPTAN1, TP53BP2, SOX9, IGF2BP2, TMEM72, SEL1L, BGN, COG4, DDB2, AHCTF1, SPECC1L, PRPF6, MCM6, CTNNB1, AP1G1, ENPP5, LTA4H, TNFSF13, ZMPSTE24,
KDM5B, PPP1R12A, VGF, GATA3, DDX20, SGPL1, DVL2, TMEM43, KDM1A, RAP1GAP, EIF3E, TM9SF4, NOC3L, NASP, EPB41L3, HPS3, INSR, CALR3, SDHA, CHKA, P4HA2, WASHC5, HERC2, ADAMTS12, YPEL1,
ZC3H11A, TRAPPC11, HELZ, DDX52, FTL, EPS15L1, RENBP, FAT2, SALL2, XRCC6, MOV10, SERPINF1, ATP6V1B2, CRNKL1, VIRMA, ATP6AP1, AP3M2, IL36G

Decreased expression (1422):
PSMA3, UBE2V1, PTCHD4, MAPKAPK2, COX19, PLAC8, LYRM4, RAC1, SLC25A43, NDUFB2, HS6ST1, PGLS, TSNAX, MED30, CYBA, STOML2, ZNHIT3, NAA60, MTFP1, POLR2E, ING2, CBFB, CTDSPL, TCF3, POC1B,
LYPLA2, ELOF1, GLO1, MED10, POLR2F, FGGY, NAXD, SCAP, BANF1, STIMATE, FAM174A, GPHRA, TNFSF18, DAZAP2, MCAT, MRPL11, BLOC1S2, FASTK, DMAC1, TMCO1, TBCA, PGP, ORMDL1, KCMF1, DBI,
GABARAPL1, PFDN2, HILPDA, OAZ1, ERGIC1, CFAP20, UBE2L3, BACC1, MRPL48, PGRMC2, TMCC2, YIPF6, HDGF, TPGS1, STC2, MPC1, RHEB, NDUFB10, TVP23B, DNPH1, NABP2, GADD45GIP1, MSRB1, GFOD2, MRPS25,
NUDT21, FUNDC1, RPA3, ZFAND3, MCFD2, LZIC, ANKRD34A, CHRAC1, NDUFAF4, CMPK1, CSRP2, DGCR2, POLE3, THTPA, ZNF385A, CCDC12, CPNE2, UBE2Q1, ALG14, ASB8, DOLPP1, FBXW5, KLHDC10, AK3, ARPC4,
ATG5, MAIP1, CDC26, S100A13, C1orf53, KXD1, CHMP4B, KRTCAP2, ARF6, LOXL1, KLHL5, MED28, COA3, DNAL4, STK16, CTHRC1, FXN, MRPL20, RPL38, PANK2, DTD1, FKBP8, LRRC45, SLC35A4, TAX1BP3,
IFRD2, UBE2S, ERH, WDR82, FAABTP, HMBS, CDH3, B9D1, ANAPC11, MCPH1, RPL29, C8orf82, RNFT1, GTF2H3, MICOS10, NDE1, C1orf74, HSPB6, NDUFAB1, MON1B, ADAMTS14, HEY2, ZRSR2, RPS26, P4HA3,
RBM8A, BUD31, PYGO2, RPLP2, TIMM17B, RNF14, MARCHF5, EMC7, BRI3BP, AP4S1, DYNLL1, COX6C, RGL2, VPS4A, MRPL36, CMAS, HMGN2, HINT1, AMACR, BLCAP, ADAT2, PLPP5, XXYLT1, SSBP1, MSANTD7,
MRPL49, MLF2, NDUFA5, SLX9, COX7B, TWIST2, RAF1, MAX, RPS17, PPP1R8, TTLL10, PIGM, MYL4, RABAC1, DYNLL2, KDELR3, COQ2, POLR2J, SURF4, ABHD13, LRRC20, RHNO1, DRAP1, PTGES3L, LSM12,
TMED2, NDUFS5, DNAJC19, FECH, THEM6, ELK3, GOLGA7, RPP21, SCCPDH, RPL27A, LAGE3, KIAA2013, CFAP298, ARAF, FOXK2, MRPS10, MRPL13, CACNB3, CDC42SE1, TMED1, RNF41, RPS5, CHID1, EEF1E1, TTYH3,
UXT, TMEM203, TRIM45, RAP2B, GINS2, ATF1, BLOC1S4, COPZ1, MSL3, PDZD4, PTRHD1, PCMT1, ADAM19, SERTAD4, GIPC1, GABARAPL2, RPL35, BCAS2, PIP4P2, COX7A2L, NOA1, RALB, ZMAT5, SRP9, UBE2E3,
ALG5, TPRKB, BCL10, CZIB, KLHL29, SELENOS, CHCHD6, TRUB2, MAPK11, PRAF2, RCAN3, TRAPPC2L, GORASP2, NKIRAS2, LIX1L, BAD, SLIRP, TAF11, PSMG4, GNPAT, RAB34, DAP, RHOG, TM2D2, BABAM1,
RANBP1, MRPL55, TP53, GALNT11, CTXND1, APLN, WNT5B, RPL36AL, WDR25, SUDS3, SENP3, EIF4E2, CENPA, MYL6, CTNNBIP1, RPL28, LYSET, C19orf25, RNF126, RPL13A, PLEKHG2, IFT27, CXCL12, POLR2H, INHA,
RPL23A, SRRD, ATP6V1F, LGALS1, MARCKSL1, NUDT15, TCF19, BCCIP, TMED10, POLR3K, IFT20, PEX11B, ZBED3, NDUFAF2, RBM17, STX8, RPL27, GPAT4, AURKAIP1, MRPL41, PTMS, PPP1R12C, NR2F6, RNASEH1, C1orf159,
SCAMP4, CYB5B, MRPS18A, RNF157, GNAT2, ATP5PF, FAAP100, CENPM, NDUFA11, CKS1B, PDRG1, MTCH1, FAM217B, TAF13, BORCS6, NME6, ARPC5L, REXO2, RFC5, WASHC3, ABITRAM, ATP5MF, CLN6, GTF2H5, NXPE3,
TXNL4A, ENTPD6, EXOSC6, SHF, SEPTIN5, SRSF9, NAA20, DLX5, H1-0, TMEM97, EBNA1BP2, PRKACA, RPL11, TLCD1, EMD, SLC25A32, IFT43, CHCHD4, PHB2, STAG3, ANKRD27, TK2, ZDHHC5, RFTN2, ERP29,
SHISA4, UFM1, PIGX, C18orf32, UBE2N, IER3IP1, PPP2CB, UQCC5, PPIL3, MRPL10, SPIDR, MRPL53, FAM220A, ANKRD54, FOXP4, SELENOF, FBXO36, SRL, LLPH, MARVELD1, TMEM218, SMIM30, ATP6V0C, RAD1, PRRX2,
TMEM38B, PARL, PPP2R2D, GTF3A, UBE2K, ATP5MC1, ZNF251, MVB12A, CMC2, KCTD7, AVPI1, NUDCD2, C19orf12, VASP, RPS11, COPS7B, NUTF2, GEMIN2, HIGD1A, S100A10, PBDC1, CNIH1, MRPL57, COX7A2, GFER,
TEX30, RPIA, TMEM128, PFDN6, KCTD20, KCNAB2, FAXC, MACIR, BCL7B, PCED1A, NDUFB5, ATP23, UBE2E2, CENPS, ABHD17C, CIAO2B, CHMP7, TSC22D1, TDG, CFL2, RGS10, RPL37A, GABPB1, PEA15, CIB1,
RPS15, STX16, JPT1, S100A11, POMP, HOXB8, L3HYPDH, TBC1D22B, SH3BGRL3, NF2, NDUFS6, ELOB, MRPL28, RAB11FIP3, SNRPD1, UBXN1, SAMD1, VPS29, UPF3A, CACFD1, LSM4, PPP6R2, UBE2J2, GLRX2, UQCRQ,
PHF5A, SPCS1, DDA1, SMYD2, POGLUT1, TSPAN5, CD320, DUSP7, NDFIP2, CYTH3, SINHCAF, SLC25A16, PSMG2, AFMID, NIP7, RPS23, ISOC1, UQCC6, POLE4, FAM107B, PRADC1, EDN1, CMTM7, UBALD1, UBE2F,
MRPS7, TMEM222, SNRPG, TRIM39, ATXN7L3B, NDUFB9, CDKN2D, NDUFB7, DESI1, KTI12, ARFIP2, SDHAF1, AVPR1A, DPF1, EN1, SLC25A33, CLTA, THAP7, MRPL34, NDUFB1, GET4, RPL18, COX4I1, AKT1, UBTD2,
POFUT4, LSM14B, EMG1, KLHDC2, ASB1, TIMCC, UBE2D1, H2AZ1, TMEM9B, TMEM70, RPL35A, PTDSS2, SNRNP27, LYPLAL1, RNF4, DYNLT2, ACYP1, ATP5MC3, HMGB3, CABLES1, METTL22, ARHGDIA, TMEM164, SLC18B1, HABP4,
PRELID3B, NDUFA13, EID1, RXYLT1, ILF2, PDCD5, KLHDC8A, DENR, HSBP1, GOSR2, MCRS1, ATP5F1D, HDHD2, GPR176, UBE2I, CAPN10, FAM216A, DEXI, STK24, POLR3GL, RNASEK, ENSA, LRP11, RCHY1, RPL32,
TMED3, DNAJC9, AP2M1, CKS2, PPP4C, POLR2D, SNX7, NEURL1B, BAG2, DERL2, OARD1, NEDD8, CLEC12A, RIPK2, POLDIP2, TMEM11, RAD23A, KCTD5, NDUFC2, TUSC3, DET1, LSM2, SOD2, DIABLO, GDAP2,
PCLAF, DCTN3, TOR1A, ZDHHC6, SMS, NHP2, PFN1, RPS10, TSG101, MRPL17, SYNGR2, NUDT2, VAX2, CHCHD2, POLB, RTCA, MTA1, C1D, NDUFA7, NFIX, FANCE, SLC35B4, TMEM208, KCTD13, UQCRH,
DYM, USB1, COX18, MXD3, TXNL4B, RPS15A, CDKN3, FIBP, MYPOP, MMS22L, WDR83OS, ARL6IP4, CLNS1A, STARD3NL, TMEM65, MYCBP, PERP, ATN1, HOXB7, SAR1A, RPL24, SMIM7, COX5B, PTMA, KIAA1671,
COX6B1, AKIRIN2, FIS1, ALKBH5, FAM53C, PDE6D, HHEX, NUDT8, ATP6V1G1, DEF8, DUT, KLF16, SLC25A47, COMMD2, ORMDL2, CHP1, OSTN, BCL2L2, MRPL3, TRIM27, CYP2U1, GSK3A, ATP5MJ, HMG20B, ARL6IP6,
PLA2G12A, SSR2, CILK1, NKX3-1, EMC8, PDF, RPS6KA2, APRT, EXOSC3, ADI1, GNA13, MFF, DPY30, REEP5, CHURC1, GPN2, TTPAL, SFT2D1, ATP5PO, HLCS, PHPT1, SUMO3, MRPS23, ZNF474, TRABD,
NIPA2, SPC24, MCM9, NUBP1, TBC1D14, ACD, C8orf33, ABHD5, RNF187, ATP6V0E1, ECHDC3, H3C13, UCK2, MTMR14, STARD7, PSMD9, TRNAU1AP, LSM7, RAP2A, DPM3, FAU, RBFA, BCL11B, HRAS, NOP10,
SDHD, PYURF, FOXG1, C1orf174, RPL34, MED4, MAPDA, TSLIG1, CLTB, TIMM17A, BZW2, EXOSC5, FAM168B, ENY2, ARV1, POFUT3, SPATA24, SDF2L1, TMSB4X, PDZD11, VASH2, FUCA1, BAMBI, CYCS, MANF,
LAMTOR3, TENT4A, TMEM18, DCAF12, IFT22, RNF7, SIKE1, GRHL3, TMEM33, RPL30, MLLT11, METRNL, SSPN, TSEN15, PRMT2, CDCA3, APH1A, MTSS2, TP53RK, COXFA4, MLLT1, EFHD2, C1orf116, COX5A, TMEM258,
YKT6, TAF12, HIBADH, RPS13, WDR83, AKR1A1, POP5, TXNDC11, SMAD4, EIF5A, CTBP1, PAIP2B, GSKIP, FAM53A, VTI1A, UBFD1, PPP1R2, MPG, NIPA1, PSMG3, EIF4EBP2, RPS8, MTFR1L, TMED9, ISG20L2,
VAMP2, PSMG1, KRT7, FAM53B, SDHC, UBE2A, NUDT6, EIF4E3, TMEM64, MRPL21, MRAS, FABP5, MRPS16, GOLPH3, PIN1, COMMD1, SEC22A, CHCHD7, UBE2D2, ATRAID, SPRYD7, BORCS5, MSRB3, MRPL54, TUBE1,
ANAPC16, STK25, UQCRB, PFDN1, UBAC1, HMGN3, RAD51D, BASP1, SRP14, SNRPF, B4GALT3, SDF4, FBXO9, PPIC, ZNF740, MRGBP, NOL12, BPGM, C4orf46, PCSK7, COMMD3, H3-3B, NT5M, GCSH, SEC11C,
YEATS4, ISCU, PARK7, TRAPPC4, SLC9D1, CIRBP, RAB11B, NDUFAF5, SERP1, RPL39, TLNRD1, UBE2G2, FBXO17, POMK, MED11, FHL3, GPANK1, YDJC, BRSK1, R3HCC1, TCEAL8, ATP7B, LSM3, SNRPD3, RCN1,
SUGCT, ZNF511, GEMIN6, TMEM127, MED8, RPL13, TEF, ILRUN, ALKBH3, MAGOHB, TMEM41A, S100A6, CHCHD5, MEAF6, P3H4, CACNA1C, ZNF213, CDK16, ARSB, C1orf198, FKBP11, PITHD1, CCDC43, SNX12, RCBTB1,
CDC42SE2, NCAPH2, SLC35C1, B4GALNT1, ZDHHC12, MED9, MRPL27, ZBTB14, PANX1, KNSTRN, MND1, DEDD, AP2S1, SLC39A11, MAP2K5, NDUFV2, GABARAP, ATP5MC2, BORCS8, TRMT2A, SLC40A1, CDR2, MARCHF3, KCTD3, TPST1,
RPP14, HYAL2, ATP5ME, RPS14, RRP15, RNF5, RPL36, RFC2, ZNF428, CBY1, AKT2, GNB1L, ZC3H7B, GALNT10, SLC25A44, POFUT2, SIVA1, GLIS1, RRAS2, DPM1, CCDC124, TXN2, MPV17L2, FADD, CHLSN,
PKDCC, CCDC71, INAFM2, RPL22, TRMT112, COX7C, C8orf76, PFN2, CENPX, CCNQ, PFDN5, NMNAT3, PLEKHJ1, MAPK3, POLR1H, PDCD6, TIMM8A, GNB1, FAM185A, KCTD17, TRAPPC10, RER1, ZNF821, UBL4A, VAMP8,
FGD1, SNRPE, TIMMDC1, HOXA10, ARL2, HSPE1, SLC30A5, HAX1, MRPS12, ELP5, JOSD1, FDX1, C19orf47, JMJD4, EEF1AKMT1, NDUFA6, DUSP19, C2CD2, SRI, CARHSP1, VHL, C5orf15, KANSL2, DTWD1, KEAP1,
CHMP3, ISY1, TMEM106C, MYDGF, RNF149, COPS8, BCL7C, RBPMS2, CSNK1E, CAMTA2, MEX3A, TGDS, CHCHD3, ATG16L2, SLC26A1, NTPCR, ST7, GASK1B, MRPS21, RBCK1, C6orf89, TSPAN31, CAMK1, COA8, OTULIN,
MRPL15, OPN3, TFDP1, RPS25, BRMS1, TRAPPC1, MICOS13, SLC35E1, TMEM167B, SEC61B, TASP1, HAUS4, GOLT1B, RPL31, WWOX, PAM16, TEDC1, DTD2, NUDT14, SMUG1, TMEM248, RPL14, CALM3, EMC4, PAFAH1B2,
TOMM5, CHCHD1, MRPL58, DENND4B, PPP1R37, COMMD10, TCP11L1, C11orf58, RGS19, SLC41A1, DFFB, BLOC1S3, RDH10, ZCRB1, IGFBP7, NEK6, NDUFB6, MPPE1, CRIPT, OPA3, CD24, RFLNB, MRPS34, UBE2M, MRPS14,
WDR13, PPIL1, FGFRL1, ANKRD24, OGG1, LARP1B, RPL36A, ARPC5, DCUN1D5, SLC35E3, YRDC, RHOBTB1, E2F4, GLTP, ARPP19, RAB12, ZFYVE19, CNIH4, RAB2A, DCTD, MACROD2, NDUFB11, C9orf40, PTDSS1, NDUFA8,
CRCP, TMEM147, EMC10, RCN2, ARL8A, STX6, TMEFF1, NDST2, CISD1, KICS2, MRPL51, PDXP, TMEM234, SOD1, ZMYND19, MINPP1, PET100, UCHL3, TMEM230, PTTG1, EIF1AD, SLC25A30, USP46, ABRACL, ARL15,
MRPL43, TPRG1L, TMEM268, SUPT4H1, MTUS2, BLOC1S1, MTX2, RAMAC, SF3B5, LPXN, CCDC167, C11orf98, MLEC, INIP, NPEPL1, MAFG, CUTA, POLR3H, KMT5C, PPIF, ORAI3, FSAF1, RPS19BP1, GID8, YIF1B,
NCK2, ACBD6, NEMP2, POLR1D, ORMDL3, LSM1, AKIRIN1, MRPS33, NME4, GXYLT2, ADPGK, MIF, MRPS17, SPCS2, THAP1, MIX23, SET, AVEN, SNU13, ADGRA3, EFCAB11, DVL3, TSC22D4, NDUFS7, RRP36,
PPP1R11, PEBP1, ZNF689, NSMCE4A, TGFB3, E2F5, NDUFB3, EIF1B, PIGF, ZNHIT1, LHFPL1, BAK1, DESI2, TGIF2, MATCAP1, TOMM20, GNA11, POLR2I, SPINDOC, NDUFS4, SERGEF, LSM6, HINT3, DAD1, TXNDC17,
MMADHC, RBX1, RARG, ITGB1BP1, NR2C2AP, PCBD2, UNC119B, PHF7, MRPS18C, C2orf76, MIS18A, RAB5IF, NAA38, DNAJC24, SUMO2, CNPY2, PPP3CC, RPS16, SWI5, NDUFB8, ZSWIM7, SPNS1, PARD6G, SIRAL2, SF3B6,
GLRX5, TIPE1, TXN, MRPL18, CMTM6, TPM4, TMEM39A, POMGNT1, TMEM94, METTL26, EIF2D, MRPS2, ZNF475, HDDC2, C1orf50, C14orf119, TAF6, PPP1CA, GUK1, MB21D2, MBP, ZNF664, ZDHHC8, CDK4, STX2,
FAM219A, SH3BP5L, SMIM11, RPS6KB2, TOMM22, MMACHC, PPM1B, PFDN4, ENKD1, ZIC4, DTNBP1, WDFY1, SNX24, XTBD1, MRPL37, MRPS6, STUB1, PAXIP1, JPT2, NEURL2, MGMT, PIGV, HSF1, DUS1L, RPL23,
TMEM98, NT5C, CLPTM1L, GLIPR2, ZNF414, C2orf42, DYNLRB1, NPM3, GUCD1, ATP5IF1, LURAP1L, RCC1L, FBXL17, PDAP1, MTFMT, FBXL6, UBIAD1, NACC1, GATC, RFXAP, ZIC1, GTF2A2, BET1L, GYPC, BTBD2,
ATP5MG, ZNF827, PARP16, SPPL3, DTYMK, RNASEH2C, PREB, SNRPD2, RPS19, MPC2, SRF, C9orf78, RABIF, SNX3, ATPSCKMT, KLHDC3, XRCC2, FKBP1A, NDUFA12, AP3S2, NDEL1, CENPW, RNF10, PIGBOS1, GNAI2,
AKT1S1, FMC1, SEC16B, KREMEN1, MRPS26, VMA22, CARD19, UNC50, LYSMD2, RHOJ, CENPL, AP1S1, PRCC, GPR180, CRELD2, VAMP3, AKR7A2, CDC123, COMMD7, BLOC1S5, SAP30, C21orf91, AK6, ST3GAL5, SRD5A3,
SSR3, UFC1, CDK2AP1, EIF1AX, NELFE, SEH1L, LEPROT, PIH1D1, MRPL14, PSKH1, TTC23, TIMM10, PEX5L, CHMP6, METTL8, CDK10, GTF3C6, FBXO8, ARL10, MRPL12, LRRC14, SDC4, EDF1, PPA2, TINF2,
TIMM22, ADO, PGAP2, SAC3D1, GLB1, COX16, HOXB3, PCNX4, MGAT2, LSM8, TBCCD1, ZMAT3, TMEM185A, R3HDM4, BOLA1, RGS4, SMCO4, MPZL1, MAP2K2, SMIM12, ARL3, PCGF2, OXNAD1, AGBL5, PSTK,
EPDR1, PBX2, RWDD4, MED29, TMEM219, SSU72, ANAPC15, FUNDC2, LIPT2, MTFR1, FAAP20, NTMT1, COPS7A, MRPL30, NXT1, C11orf24, SRA1, ZNF706, RPUSD3, CHMP1A, SSR4, BEX3

Study: GSE93309
Link: https://rummageo.com/term-search?q=GSE93309
